Gene set: Mef2c/d proB-cells knockout GSE73561
Species: Mus musculus
Database: Enrichr library RNA-Seq Disease Gene and Drug Signatures from GEO
Study: GSE73561
Set type: genes differentially expressed between conditions of a GEO RNA-seq study
Resource: http://www.ncbi.nlm.nih.gov/geo/

Up-regulated or higher (496):
Cracdl, 2900026A02Rik, Bltp1, 9930111J21Rik2, Abhd2, Ablim1, Abr, AC149090, Acp6, Actb, Actg1, Adgrg1, Adgrg3, Adgrl2, Aff3, Ahnak, Akap13, Akna, Ankrd11, Ankrd6, Anxa6, Apc, Apobec3, Arhgap4, Arhgdib,
Arhgef3, Arhgef6, Arl6ip1, Arpp21, Atp13a3, Atp1b1, Atp1b3, Atp2a3, Atp2b4, B2m, Bank1, Bcl11a, Bin1, Birc6, Blnk, Bmf, Bptf, Bst1, Cacna1e, Cacnb1, Calr, Canx, Cap1, Carmil2, Cat,
Ccnd2, Cd19, Cd36, Cd37, Cd47, Cd52, Cd53, Cd55, Cd74, Cd79a, Cd79b, Cd93, Cdc42se2, Cdk19, Cdk6, Cds2, Cecr2, Celf2, Cep164, Cep170b, Cep250, Cep68, Clic4, Cltc, Cmtm7,
Cnn3, Col27a1, Coro1a, Coro7, Cplx2, Cpsf6, Csf2rb, Ctnna1, Cux1, Cxcr5, Cyb561a3, Cyp4f18, Cyth1, Nopchap1, Dck, Ddx17, Ddx6, Dgka, Dgke, Dnajc13, Dntt, Dock10, Dock2, Dock9, Dpp4,
Drc7, Dst, Dtx3, Dtx3l, Dusp7, Dync1h1, Ebf1, Eef1a1, Eef2k, Elf1, Elk4, Emp1, Eng, Entpd5, Entrep3, Epb41l4b, Erg, Ets1, Etv6, Evi2b, Evl, Ezr, Fam234b, Fam78a, Fbxl12,
Fcrl6, Fgd2, Flt3, Fnbp1, Foxo1, Frmd6, Fth1, Gapdh, Gbp2, Gbp3, Gbp4, Gbp6, Gbp7, Gbp9, Gfra2, Gga2, Ggnbp1, Gimap1, Gimap3, Gimap4, Gimap6, Gimap7, Gimap8, Gimap9, Gm17131,
Gm17132, Tarbp1, Gvin3, Gm2a, Gvin2, Gm42669, Gm42927, Gm45038, Gvin-ps6, Gm525, Gvin4, Gm9800, Gmfg, Gpat3, Gpr174, Gramd1a, Gse1, Gvin1, H1f0, H2-D1, H2-K1, H2-Q4, H2-Q6, H2-Q7, H2-T22,
H2-T23, Hba-a1, Hcls1, Hdac7, Hectd1, Hip1r, Hipk1, Hivep3, Hp1bp3, Hspa5, Hspa8, Huwe1, Ifi203, Ifnar1, Ifngr1, Igfbp4, Ighg2b, Igll1, Igtp, Iigp1, Il16, Il17ra, Il2rg, Il7r, Impdh1,
Inpp5d, Ipcef1, Irag2, Irf1, Irf5, Irf8, Irgm1, Itga4, Itgal, Itm2b, Itpkb, Itpr1, Itpr3, Jak1, Jak3, Kcnn4, Kctd12, Kit, Klhl6, Kmt2a, Kmt2d, Lars2, Lat, Lax1, Lck,
Lcp1, Lef1, Lfng, Limd2, Lpcat1, Lpp, Lsp1, Ltb, Ltf, Ly6d, Ly6e, Ly6a, Lynx1, Lyst, Lyz2, Macf1, Macroh2a1, Map3k5, Map4k2, Map4k4, Mbnl1, Mbp, Med13l, Mef2c, Mgat1,
Mgat4a, Mgst2, Mier3, Mknk2, Mlec, Mlxip, Mmp11, Mob1a, Mprip, Mta3, Mtdh, Mtf2, Mycbp2, Myh9, Myl10, Myo1c, Myo7a, Myom2, Mzb1, N4bp2, Nbeal2, Ncoa2, Ncor2, Nedd9, Nfat5,
Nfatc1, Ngp, Nlrc3, Nlrc5, Noct, Notch1, Ca2, Nucb1, Numa1, Nxpe3, Ogt, Ostf1, Pag1, Parp1, Parp14, Parvg, Pcdh9, Pck2, Pcmtd1, Pde2a, Pde4b, Pdia3, Pdk1, Phactr2, Phgdh,
Phip, Phldb3, Pign, Gpi1, Pik3cd, Pik3ip1, Pik3r1, Pkig, Pkm, Plac8, Plcg1, Pld4, Plec, Plin3, Plscr3, Plxdc1, Plxnd1, Pnisr, Pnp, Ppp1r18, Ppp1r9b, Ppp3ca, Ppp6r1, Ppt1, Prep,
Prkcd, Prkd2, Prrc2c, Prss23, Psap, Psd4, Psmb8, Psmb9, Psme1, Pstpip1, Ptbp3, Pten, Ptms, Ptpn22, Ptpn7, Ptprc, Ptprj, Rab8b, Rabgap1l, Rag1, Rag2, Ramp1, Rapgef6, Rasa3, Rasal3,
Rasgrp2, Rassf2, Rassf5, Rbck1, Rcsd1, Rdh10, Rgl1, Rhbdf2, Ripor1, Rnf187, Rnf213, Rpl7, Rps11, Rps19, Rps24, Rptor, Rras2, Rsrp1, Runx1, S100a9, Sacs, Sash1, Sash3, Satb1, Scap,
Scd2, Scn4b, Selenop, Sell, Sema3g, Sema4b, Sema4d, Serinc3, Serpina3f, Serpina3g, Serpinb1a, Sesn3, Setd7, Sf3b1, Sft2d2, Sgk1, Sh3bp5, Sh3kbp1, Shisa5, Sidt2, Sipa1, Slamf6, Slc12a6, Slc12a7, Slc25a37,
Slc28a2, Slc30a5, Slc38a2, Slc43a1, Slc43a3, Slc4a7, Slc5a9, Slc60a1, Slc66a3, Slfn2, Smap2, Smarca4, Smarcd2, Smg1, Snn, Snx2, Snx30, Snx5, Son, Spata13, Spata6, Spn, Srebf1, Srebf2, Ssh2,
St3gal6, St6gal1, Stat1, Stat4, Steap4, Stk24, Susd1, Svil, Syne2, Tap1, Tap2, Tapbp, Tapt1, Tbc1d10c, Tbxa2r, Tcirg1, Tecpr1, Tgfb1, Tgtp1, Tgtp2, Tifab, Tkt, Tm9sf2, Tmem123, Tmem131,
Tmem176b, Tmem245, Tmsb4x, Tnfsf10, Top2b, Top3b, Tra2a, Traf3ip3, Traf4, Trim30a, Trio, Trp53i11, Trp53inp1, Tsc22d3, Tsc22d4, Tspan13, Ttll11, Tut4, Txn1, Txnip, Txnrd1, Uba7, Ubr4, Ucp2, Ugcg,
Uggt1, Usp15, Usp24, Usp7, Usp9x, Utrn, Vars1, Vpreb1a, Vpreb3, Vps13d, Wdfy4, Wipf1, Wnk1, Xrcc6, Ywhaz, Zbtb20, Zfp36l2, Zfp831, Zmiz1, Zmynd8, Znrf1

Down-regulated or lower (498):
Hdac5, Msl1, Aspm, Kif23, Ccnb2, Ppm1g, Stmn1, Nmral1, Eif3b, Inppl1, Ppia, Arhgap19, Arf6, Espl1, Hnrnpab, Cyfip2, Siglecg, Thop1, Bmal1, Ctbp1, Fosb, Rgs2, Myl4, Cbx5, Irf4,
Samhd1, Maz, Rrm1, Atp5f1b, Srsf5, Gramd4, Sp100, Akt1, Capzb, Kctd3, Tcf3, Bcor, Snrnp70, Arhgap33, Rere, Trib2, Slc16a1, Ubtf, Nek2, Ppp1cc, Uhrf1, Uba52rt, H1f2, Ubl3, Hmgn2,
Ldha, Hnrnpl, Anp32b, Zeb2, Arhgap11a, Pik3ap1, Scrib, Rpl34, Kifc1, Foxp1, Bub1b, Strbp, Arid2, Eef2, Pim1, Ddx21, mt-Nd4, Rps15, Edem3, mt-Cytb, Lgr5, Ywhah, Zbed4, Rps26, Myo1e,
Pold1, Ptbp1, Phb2, Banf1, Cdip1, Zfp740, Kpnb1, Snrpb, Pafah1b3, Mcm5, Rps8, Chd1, Hes6, Rbm17, Gm9843, Csk, Gpr155, Mcm3, Junb, Smc1a, Anp32e, Arvcf, Psmc1, Eif4a2, Bicra,
Rack1, Cd22, Neil1, Srsf4, Rplp0, Rbbp4, Anp32a, Elof1, Ewsr1, Nnt, Ppp2r5a, Cd38, Miga1, Lmo4, H2ax, Cnp, mt-Co3, Safb, Kmt2b, Fcho1, Raver1, Tspoap1, Sptbn1, Calm3, Kmt5a,
Cdkn2d, Srcap, Rpl13a, Rpl29, Tubb5, Grk2, Tuba1b, Cd44, Laptm5, Gm5641, Gfra1, Chd9, Pabpc1, Fam107b, Taf15, Aldh2, Cpsf7, Hnrnpul2, Incenp, Top2a, Lsm4, Mid1, Rps18, mt-Nd1, Hmga1,
Man2a2, Igkc, H2az2, Dok3, Rplp2, Plekha2, Ppm1e, Rpl37a, Epb41l2, Hspa2, Ikzf1, Dek, H2az1, Ighm, Ago2, Mtor, Sdhaf2, Arel1, Pi4ka, Hmgb1, Aurkb, Fos, Rps3, Trak1, Jun,
Ddx39a, Tnk2, Rpl18a, Racgap1, Pgm2l1, Rpl14-ps1, Bach2, Cep85, Pigt, Sf1, Nop56, Hirip3, Fam43a, Pum2, Niban3, Hnrnpa1, Syk, Tpm4, Hmgb2, Col5a3, Dhx9, Nucleolin, Dgkz, mt-Atp6, Nrgn,
Ano6, Rps14, Polg, Nipbl, Abcf1, Rpl14, Serbp1, Pabpc4, Brpf1, Nt5c2, Timeless, Dbnl, Hnrnpa3, Slc1a5, Cenpf, Mcm2, Spns3, Ddx39b, Cdca3, Ube2s, Ptk2b, Ptma, Spag5, Lmnb1, Clspn,
Polm, Chst15, Gdi1, Gm10275, Thrap3, Camk2d, Calm1, Enpep, Herpud1, Gm21596, Arl5a, Rad21, Ktn1, Flna, Hnrnpa2b1, Cox6a1, Rangap1, H3f3a, Eps8, Klf4, Ncaph2, Klf13, Tcp1, Atp6ap1, Cxcr4,
Cdv3, Gm13237, Btg1, Slc25a5, Gm15500, Hcfc1, Gm15427, Fli1, Sfpq, Cd69, Klf2, Sdha, Chst3, Ipo5, Adam19, Bfsp2, Syvn1, Nsd2, Cfl1, Eif4a1, Gm8797, Ube2c, Calm2, Dusp11, Pfn1,
Kif11, Eif4g1, Slco4a1, Hnrnph1, Ddx54, Ezh2, Set, Rps9, Nap1l1, Aff1, Hnrnpd, Rps2, Rpl8, Rpl32, Ipmk, Ptp4a3, Srsf2, Iqgap1, Emp3, Cad, Gm45062, Adam10, Mtpn, Rps3a1, Hnrnpul1,
Nfkbia, mt-Nd3, Ddx5, Fcrla, Ncapd2, Cenpa, Akt2, Tnfrsf19, Dock8, Rpsa, Cdkn2c, Ptpa, Rubcn, Cic, Blk, Stambpl1, Hnrnpa0, Gnptab, Pik3c2b, Spib, Eef1b2, Tmem108, Fkbp8, mt-Nd5, Dusp2,
E2f2, Hmgn1, Glul, mt-Nd2, Oaz1, Srgn, U2af2, Adgre5, Rrm2, Rab43, Baz1b, Mki67, Tmprss3, Prpf19, Nedd4, E2f8, Ivns1abp, Zfp36, Epha2, Kif18b, Mybl2, Rtcb, Arid1b, Tpx2, Rai1,
Tmem131l, Klhl24, Cd72, Hsp90aa1, Atxn2l, Nrm, Ybx1, Ehbp1l1, Cerk, Otub2, Ralgps2, Emid1, Gas7, Arhgdia, Dnajc7, Tmem132e, Eif4h, Rpl10a, Lyn, Ehd4, Pa2g4, Trim28, Sf3b2, Rpl4, Zfp710,
Tnrc18, Rpl28, Dnmt1, Tpt1, Arid3a, Phf2, Foxm1, Jund, mt-Co1, Scaf11, Gsn, Rplp1, Fus, Nuak1, Mcm7, Rpl19, Npm1, Rpl3, Serinc5, Ccna2, Hnrnpu, Nop53, Grn, Hnrnpdl, Rps5,
Rac2, Gabpb2, Hspd1, Ccng2, Rbm38, Dgkd, Rbm3, H3f3b, Tacc3, Sec11c, Tmpo, Sbk1, Rapgefl1, Lig1, Rpl6, Pgls, Apobec1, Colgalt1, Psme4, Pou2af1, Serp1, Hnrnpk, Arhgap17, Cpm, Rpl23a,
Ehd2, mt-Nd6, Glcci1, Nucks1, Ccni, Psat1, Rpl28-ps1, Mtss1, Pax5, Tfdp2, Eif5a, Kif22, Suz12, Arid1a, Rcc1, Nup210, Srsf3, 5031439G07Rik, Atp13a2, Hsp90ab1, Sdc1, Ubc, Tpt1-ps3, Acin1, Slamf7,
Btg2, Myb, Gclc, Prrc2a, Cd24a, Gpcpd1, Gm12057, Pcna, Tubb4b, Me3, Bcl7a, Wdr26, Smarcc1, Supt16, Ogdh, Sik1, Gnas, Tfrc, Rpsa-ps10, mt-Nd4l, Hnrnpm, Txndc11, Zc3h4, Ddx3x, Dennd5b,
Cntrl, Rpl18, Wasf2, Rpl41, Rpl13, Rexo1, Eif4g2, Hvcn1, Tram1, Rcc2, Dot1l, Fmnl1, Epn1, Hdgf, Cdc20, Rps16, Ssrp1, Dazap1, mt-Co2, Btrc, Trim11, Atp5f1a, Khsrp
